# CPC016 MCF7 6H-nnc 55-0396 dihydrochloride-10.0

Organism: Homo sapiens
Source: Enrichr library LINCS L1000 Chem Pert
Set type: genes differentially expressed after treatment with a drug or compound
Resource: https://clue.io/

Up-regulated or higher (70):
- GRIK1 (glutamate ionotropic receptor kainate type subunit 1)
- AP1M2 (adaptor related protein complex 1 subunit mu 2)
- FBXL6 (F-box and leucine rich repeat protein 6)
- CRISP1 (cysteine rich secretory protein 1)
- ITGB5 (integrin subunit beta 5)
- DCPH1 (damage control phosphatase 1)
- DLEC1 (DLEC1 cilia and flagella associated protein)
- CDHR1 (cadherin related family member 1)
- ENTREP3 (endosomal transmembrane epsin interactor 3)
- ITFG2 (integrin alpha FG-GAP repeat containing 2)
- MARS1 (methionyl-tRNA synthetase 1)
- ASB4 (ankyrin repeat and SOCS box containing 4)
- NUP214 (nucleoporin 214)
- ADH5 (alcohol dehydrogenase 5 (class III), chi polypeptide)
- PTPRC (protein tyrosine phosphatase receptor type C)
- C5 (complement C5)
- BATF (basic leucine zipper ATF-like transcription factor)
- MDN1 (midasin AAA ATPase 1)
- C2CD5 (C2 calcium dependent domain containing 5)
- ANXA2P1 (annexin A2 pseudogene 1)
- HEBP1 (heme binding protein 1)
- SLC27A3 (solute carrier family 27 member 3)
- ITGA4 (integrin subunit alpha 4)
- GYG2 (glycogenin 2)
- AMDHD2 (amidohydrolase domain containing 2)
- DAP (death associated protein)
- BAX (BCL2 associated X, apoptosis regulator)
- ITPR2 (inositol 1,4,5-trisphosphate receptor type 2)
- NAXD (NAD(P)HX dehydratase)
- KDM4B (lysine demethylase 4B)
- HLTF (helicase like transcription factor)
- ING1 (inhibitor of growth family member 1)
- CDC20 (cell division cycle 20)
- ASRGL1 (asparaginase and isoaspartyl peptidase 1)
- DSG2 (desmoglein 2)
- JAG1 (jagged canonical Notch ligand 1)
- LSM7 (LSM7 homolog, U6 small nuclear RNA and mRNA degradation associated)
- CYP2J2 (cytochrome P450 family 2 subfamily J member 2)
- CLEC7A (C-type lectin domain containing 7A)
- ADAM10 (ADAM metallopeptidase domain 10)
- CBFA2T2 (CBFA2/RUNX1 partner transcriptional co-repressor 2)
- EIF5A (eukaryotic translation initiation factor 5A)
- BHLHE40 (basic helix-loop-helix family member e40)
- INF2 (inverted formin 2)
- CARMIL1 (capping protein regulator and myosin 1 linker 1)
- GDI2 (GDP dissociation inhibitor 2)
- ATN1 (atrophin 1)
- ARHGAP12 (Rho GTPase activating protein 12)
- IMPG1 (interphotoreceptor matrix proteoglycan 1)
- PWP1 (PWP1 homolog, endonuclein)
- COQ8A (coenzyme Q8A)
- ANXA2P2 (annexin A2 pseudogene 2)
- CD40 (CD40 molecule)
- NOTCH1 (notch receptor 1)
- OGT (O-linked N-acetylglucosamine (GlcNAc) transferase)
- TRIM13 (tripartite motif containing 13)
- GCLC (glutamate-cysteine ligase catalytic subunit)
- ABI2 (abl interactor 2)
- GYS1 (glycogen synthase 1)
- ANKRD34C (ankyrin repeat domain 34C)
- MEAK7 (MTOR associated protein MEAK7)
- ATXN1 (ataxin 1)
- NPRL3 (NPR3 like, GATOR1 complex subunit)
- XK (X-linked Kx blood group antigen, Kell and VPS13A binding protein)
- CFAP68 (cilia and flagella associated protein 68)
- FBXO9 (F-box protein 9)
- COLGALT2 (collagen beta(1-O)galactosyltransferase 2)
- CCL25 (C-C motif chemokine ligand 25)
- SPIDR (scaffold protein involved in DNA repair)
- EDA (ectodysplasin A)

Down-regulated or lower (18):
ADGRB1 APEH ASIC2 ATXN7L1 BAHD1 BRD4 C6orf62 CAPRIN1 CGREF1 DENR EED ERBB3 HTATSF1 ICAM3 ISL1 LPGAT1 NPAS2 PSMG1
